CPC016 A549 24H-vorinostat-10.0
Homo sapiens, Enrichr library LINCS L1000 Chem Pert

Set type: genes differentially expressed after treatment with a drug or compound
Resource: https://clue.io/

Up-regulated or higher (80):
- ACOX1 (acyl-CoA oxidase 1)
- AHCYL2 (adenosylhomocysteinase like 2)
- ANGEL2 (angel homolog 2)
- ANP32A (acidic nuclear phosphoprotein 32 family member A)
- ARF3 (ARF GTPase 3)
- ARHGAP28 (Rho GTPase activating protein 28)
- ARID1A (AT-rich interaction domain 1A)
- ARIH1 (ariadne RBR E3 ubiquitin protein ligase 1)
- ARPP19 (cAMP regulated phosphoprotein 19)
- ATP6V1D (ATPase H+ transporting V1 subunit D)
- ATXN2L (ataxin 2 like)
- BAX (BCL2 associated X, apoptosis regulator)
- BCL7C (BAF chromatin remodeling complex subunit BCL7C)
- BHMT2 (betaine--homocysteine S-methyltransferase 2)
- BMP7 (bone morphogenetic protein 7)
- C1orf116 (chromosome 1 open reading frame 116)
- CA12 (carbonic anhydrase 12)
- CA6 (carbonic anhydrase 6)
- CACNA1D (calcium voltage-gated channel subunit alpha1 D)
- CASP6 (caspase 6)
- CCKBR (cholecystokinin B receptor)
- CCNA1 (cyclin A1)
- CCNA2 (cyclin A2)
- CCND2 (cyclin D2)
- CD164 (CD164 molecule)
- CDK10 (cyclin dependent kinase 10)
- CDS2 (CDP-diacylglycerol synthase 2)
- CLASP2 (cytoplasmic linker associated protein 2)
- COL1A1 (collagen type I alpha 1 chain)
- CRISP1 (cysteine rich secretory protein 1)
- CS (citrate synthase)
- CSAD (cysteine sulfinic acid decarboxylase)
- CTNNA1 (catenin alpha 1)
- CYFIP1 (cytoplasmic FMR1 interacting protein 1)
- CYP2R1 (cytochrome P450 family 2 subfamily R member 1)
- DBH (dopamine beta-hydroxylase)
- DR1 (down-regulator of transcription 1)
- DST (dystonin)
- EDNRA (endothelin receptor type A)
- EI24 (EI24 autophagy associated transmembrane protein)
- ELP4 (elongator acetyltransferase complex subunit 4)
- EMG1 (EMG1 N1-specific pseudouridine methyltransferase)
- FAM182B (family with sequence similarity 182 member B)
- FBXO24 (F-box protein 24)
- FPGS (folylpolyglutamate synthase)
- FRS2 (fibroblast growth factor receptor substrate 2)
- FUS (FUS DNA/RNA binding protein)
- GHR (growth hormone receptor)
- GNAQ (G protein subunit alpha q)
- GOLGA1 (golgin A1)
- GP9 (glycoprotein IX platelet)
- HNRNPA3 (heterogeneous nuclear ribonucleoprotein A3)
- ISYNA1 (inositol-3-phosphate synthase 1)
- ITGB5 (integrin subunit beta 5)
- KATNA1 (katanin catalytic subunit A1)
- KCNF1 (potassium voltage-gated channel modifier subfamily F member 1)
- KDM6A (lysine demethylase 6A)
- MACF1 (microtubule actin crosslinking factor 1)
- MAP2K2 (mitogen-activated protein kinase kinase 2)
- MAP3K4 (mitogen-activated protein kinase kinase kinase 4)
- MEIS3P1 (Meis homeobox 3 pseudogene 1)
- MTMR7 (myotubularin related protein 7)
- NBR1 (NBR1 autophagy cargo receptor)
- NCR3 (natural cytotoxicity triggering receptor 3)
- NOTCH1 (notch receptor 1)
- ODR4 (odr-4 GPCR localization factor homolog)
- P4HA2 (prolyl 4-hydroxylase subunit alpha 2)
- PAGR1 (PAXIP1 associated glutamate rich protein 1)
- PLEKHM1 (pleckstrin homology and RUN domain containing M1)
- PRPF18 (pre-mRNA processing factor 18)
- RAB3GAP2 (RAB3 GTPase activating non-catalytic protein subunit 2)
- REX1BD (required for excision 1-B domain containing)
- STK10 (serine/threonine kinase 10)
- VCAM1 (vascular cell adhesion molecule 1)
- XK (X-linked Kx blood group antigen, Kell and VPS13A binding protein)
- ZNF783 (zinc finger protein 783)
- ZNF91 (zinc finger protein 91)
- ZNHIT2 (zinc finger HIT-type containing 2)
- ZNHIT6 (zinc finger HIT-type containing 6)
- ZPBP (zona pellucida binding protein)

Down-regulated or lower (127):
- AURKA (aurora kinase A)
- FKBP4 (FKBP prolyl isomerase 4)
- SYNRG (synergin gamma)
- CSN2 (casein beta)
- HOOK1 (hook microtubule tethering protein 1)
- ENSA (endosulfine alpha)
- ADGRE5 (adhesion G protein-coupled receptor E5)
- APEH (acylaminoacyl-peptide hydrolase)
- CD81 (CD81 molecule)
- CDC14B (cell division cycle 14B)
- CASP2 (caspase 2)
- CHD3 (chromodomain helicase DNA binding protein 3)
- CDC14A (cell division cycle 14A)
- BCKDK (branched chain keto acid dehydrogenase kinase)
- BNC2 (basonuclin zinc finger protein 2)
- ZDHHC6 (zDHHC palmitoyltransferase 6)
- CROCCP3 (CROCC pseudogene 3)
- CYP1A1 (cytochrome P450 family 1 subfamily A member 1)
- ANO10 (anoctamin 10)
- DMC1 (DNA meiotic recombinase 1)
- HLF (HLF transcription factor, PAR bZIP family member)
- TMCO1 (transmembrane and coiled-coil domains 1)
- BCL10 (BCL10 immune signaling adaptor)
- GAPDH (glyceraldehyde-3-phosphate dehydrogenase)
- CAPNS1 (calpain small subunit 1)
- AASDHPPT (aminoadipate-semialdehyde dehydrogenase-phosphopantetheinyl transferase)
- B3GALT1 (beta-1,3-galactosyltransferase 1)
- SHB (SH2 domain containing adaptor protein B)
- ATP6V1D (ATPase H+ transporting V1 subunit D)
- COMMD8 (COMM domain containing 8)
- AKT3 (AKT serine/threonine kinase 3)
- EIF4G1 (eukaryotic translation initiation factor 4 gamma 1)
- EP300 (EP300 lysine acetyltransferase)
- CPSF7 (cleavage and polyadenylation specific factor 7)
- ATF4 (activating transcription factor 4)
- RNMT (RNA guanine-7 methyltransferase)
- AQP7 (aquaporin 7)
- BLCAP (BLCAP apoptosis inducing factor)
- CHL1 (cell adhesion molecule L1 like)
- BLK (BLK proto-oncogene, Src family tyrosine kinase)
- CALB2 (calbindin 2)
- JMJD7 (jumonji domain containing 7)
- H3C11 (H3 clustered histone 11)
- ARHGAP25 (Rho GTPase activating protein 25)
- PIGB (phosphatidylinositol glycan anchor biosynthesis class B)
- FMO2 (flavin containing dimethylaniline monoxygenase 2)
- CRB1 (crumbs cell polarity complex component 1)
- CMAS (cytidine monophosphate N-acetylneuraminic acid synthetase)
- CLU (clusterin)
- TP53BP2 (tumor protein p53 binding protein 2)
- GYS1 (glycogen synthase 1)
- CLN3 (CLN3 lysosomal/endosomal transmembrane protein, battenin)
- CCL18 (C-C motif chemokine ligand 18)
- BLMH (bleomycin hydrolase)
- NRAS (NRAS proto-oncogene, GTPase)
- VPS72 (vacuolar protein sorting 72 homolog)
- MIA2 (MIA SH3 domain ER export factor 2)
- CASKIN2 (CASK interacting protein 2)
- FDFT1 (farnesyl-diphosphate farnesyltransferase 1)
- STAT5B (signal transducer and activator of transcription 5B)
- SLF2 (SMC5/6 complex localization factor 2)
- NFKBIE (NFKB inhibitor epsilon)
- FBXO11 (F-box protein 11)
- ADM (adrenomedullin)
- PREPL (prolyl endopeptidase like)
- ERAP1 (endoplasmic reticulum aminopeptidase 1)
- TSKU (tsukushi, small leucine rich proteoglycan)
- ERGIC3 (ERGIC and golgi 3)
- POLD4 (DNA polymerase delta 4, accessory subunit)
- CNOT6 (CCR4-NOT transcription complex subunit 6)
- ARAP2 (ArfGAP with RhoGAP domain, ankyrin repeat and PH domain 2)
- CETN3 (centrin 3)
- ADGRE3 (adhesion G protein-coupled receptor E3)
- NOSIP (nitric oxide synthase interacting protein)
- SH3BP5 (SH3 domain binding protein 5)
- CDC42EP4 (CDC42 effector protein 4)
- LAGE3 (L antigen family member 3)
- ADAM11 (ADAM metallopeptidase domain 11)
- C11ORF48
- ATG4A (autophagy related 4A cysteine peptidase)
- AP2S1 (adaptor related protein complex 2 subunit sigma 1)
- EPRS1 (glutamyl-prolyl-tRNA synthetase 1)
- ALMS1 (ALMS1 centrosome and basal body associated protein)
- PLS1 (plastin 1)
- CGGBP1 (CGG triplet repeat binding protein 1)
- CBS (cystathionine beta-synthase)
- EAF2 (ELL associated factor 2)
- USP14 (ubiquitin specific peptidase 14)
- LINC00574 (long independently transcribed non-coding RNA 574)
- BIRC3 (baculoviral IAP repeat containing 3)
- EIF1AX (eukaryotic translation initiation factor 1A X-linked)
- DEGS1 (delta 4-desaturase, sphingolipid 1)
- TMEM267 (transmembrane protein 267)
- ABCA5 (ATP binding cassette subfamily A member 5)
- BCLAF1 (BCL2 associated transcription factor 1)
- POU4F2 (POU class 4 homeobox 2)
- ABCA6 (ATP binding cassette subfamily A member 6)
- AP3S2 (adaptor related protein complex 3 subunit sigma 2)
- EYA2 (EYA transcriptional coactivator and phosphatase 2)
- CCDC81 (coiled-coil domain containing 81)
- CTNS (cystinosin, lysosomal cystine transporter)
- ACVR1 (activin A receptor type 1)
- CASP10 (caspase 10)
- CAPN6 (calpain 6)
- TCERG1 (transcription elongation regulator 1)
- RPAP1 (RNA polymerase II associated protein 1)
- AMIGO2 (adhesion molecule with Ig like domain 2)
- ADD3 (adducin 3)
- GABRR2 (gamma-aminobutyric acid type A receptor subunit rho2)
- BTBD3 (BTB domain containing 3)
- ELK4 (ETS transcription factor ELK4)
- POP4 (POP4 ribonuclease P/MRP subunit)
- DUSP3 (dual specificity phosphatase 3)
- CCL5 (C-C motif chemokine ligand 5)
- CRIPT (CXXC repeat containing interactor of PDZ3 domain)
- APOB (apolipoprotein B)
- IARS2 (isoleucyl-tRNA synthetase 2, mitochondrial)
- GATA1 (GATA binding protein 1)
- DSP (desmoplakin)
- COL10A1 (collagen type X alpha 1 chain)
- GPATCH1 (G-patch domain containing 1)
- CDHR1 (cadherin related family member 1)
- SFN (stratifin)
- CHP2 (calcineurin like EF-hand protein 2)
- ANKRD12 (ankyrin repeat domain 12)
- HLTF (helicase like transcription factor)
- COL4A3 (collagen type IV alpha 3 chain)
